Organism: Homo sapiens
Source: Enrichr library LINCS L1000 Chem Pert Consensus Sigs
Set type: genes differentially expressed after treatment with a drug or compound
Resource: https://maayanlab.cloud/sigcom-lincs/#/Download

Up-regulated or higher (241):
ABCC4, ADARB1, ADGRF5, ADGRL2, ADO, AGRN, AMIGO2, ANKRD10, ANOS1, APLP2, ARHGEF3, ARID1A, ARNT2, ATR, AURKA, BASP1, BAZ1A, BTBD1, BUB1, C7, CAB39, CAMSAP2, CCDC88A, CCNL2, CCP110,
CD1E, CD40, CDC42EP3, CDCP1, CDK13, CELSR2, CEP68, CHERP, CKAP2, CLCA2, CLSTN1, COL18A1, COL4A3, COL4A5, COL4A6, CPB1, CSGALNACT1, CST1, CST6, CTSO, CUL3, CXADR, CXCL10, CXCL11, CYP24A1,
DCT, DDX3X, DHRS2, DNAAF5, DNAJA3, DNTTIP2, DPM3, DPP8, DRAP1, DUSP4, EFR3A, EGR2, EIF2S1, EIF3B, EIF4G1, EIF4G3, ENC1, EPHA4, ERBB4, EREG, ERLIN2, ESF1, FAM120A, FBP1, FBXO21,
FBXO28, FHOD3, FLRT3, FMR1, FRY, FTSJ3, FUBP1, G3BP2, GAD1, GALNT7, GATA2, GBP1, GMPR, GNAS, GREB1, GTF2I, GTF3C2, HSPA4, IARS2, IDO1, INTS6, IRS1, ITGA3, ITGA4, KAT6A,
KCNN2, KPNB1, KYNU, LAMP3, LAPTM4B, LEF1, LMO3, LRRC47, LYPD1, LYST, MACF1, MAP3K5, MAP4K3, MAP7, MARCKS, MEIS2, MLLT3, MMP12, MORC2, MTCL1, MYB, MYBL1, NAA15, NACC2, NAV2,
NBEA, NBPF10, NFE2L3, NOL11, NOTCH2, NRIP1, NUAK1, NUCLEOLIN, NXN, OBSL1, OLFM1, ORC1, PAN2, PAPOLG, PBX1, PBX3, PCF11, PCMTD2, PDE10A, PDGFC, PEG10, PEG3, PFKM, PLAAT1, PLXNB2,
PLXNC1, PNMA8A, PNN, PODXL, POLR2L, PPP1R7, PPP3CA, PRKACA, PRPF4, PRPF40A, PRRC2C, PSMD6, PSME3, QPCT, RAD23B, RAP2C, RBBP6, RBM15B, RBM8A, RERE, REV3L, RNF6, RNPEP, ROBO1, RRS1,
S100A8, SATB2, SCARB2, SCRIB, SEC14L1, SEMA3C, SERBP1, SESN1, SFTPB, SFTPD, SGK1, SHROOM2, SLC34A2, SMARCA1, SMARCA4, SNRNP200, SNX1, SON, SORL1, SRRM1, SRSF4, STARD7, STC1, STON1, TAF4,
TAP1, TARDBP, TASOR, TBC1D4, TCIM, TFAP2C, TFPI2, TGFB1, TGM2, TGOLN2, TIPARP, TKTL1, TMEM158, TMEM164, TNIK, TOP2B, TOX3, TPTE, TRHDE, TRIB2, TRIM14, TRIM24, TRIP12, TSPAN12, TUG1,
TYRP1, UBE3B, UBP1, UBR4, UTP3, WASF1, WDR26, WT1, YME1L1, ZBED5, ZBTB18, ZC3HAV1, ZCCHC14, ZMYM2, ZNF217, ZNF512B

Down-regulated or lower (243):
PDE4DIP, CBS, ITM2A, GOT1, FGF1, ADM, S100A14, PITX1, RPA3, RBP4, MGST3, XBP1, DUSP5, CHAC1, PSAT1, EMP1, EBP, TRIB3, HMOX1, PHGDH, STAB1, SMCO4, ITGBL1, CARHSP1, ARHGEF2,
CHEK2, BLVRB, AKR1C3, THBS2, DNTT, OLFML2A, CD248, HILPDA, MFAP5, G0S2, SLC7A11, MT1M, DDR2, SMAGP, FKBP11, ANXA1, TMEM267, INHBA, NUCB2, MSMO1, CD3D, LDLR, LYZ, MAFF, TMEM14A,
SEL1L3, CXCL2, SCD, HSPA2, HMGCR, CEBPG, NFIL3, LMCD1, CHRDL1, TGFBI, CD69, GLUL, EIF4EBP1, HERPUD1, SORBS3, SDF2L1, KRT14, SHMT2, UAP1, LOX, CEACAM5, C1S, ANG, CD99, HSPA6,
PLBD1, CIB2, TF, FOS, ADA, KDELR3, CALML4, XPOT, DNAJB2, SERPINF1, LTF, DHCR7, SERPINB2, JMJD6, RCAN1, CRIP1, HAX1, HAUS4, PRPH, RGS4, TCN1, ALDH2, MIA, PARP2, PRR4,
CRYAB, DHRS3, PCSK5, STEAP1, GABRP, DNAJB1, SLPI, MXRA8, AMDHD2, TAGLN, S100P, AKR1C2, C1R, HMGCS1, CSTB, CDK2AP2, MGP, SCRG1, CEMIP, CSTA, UPP1, INSIG1, S100B, IGFBP5, IGFBP6,
MT1F, KLF6, GMDS, AZGP1, TSPAN13, COL9A3, COPZ2, SLC2A3, IGFBP2, DSG3, PPP1R15A, APOD, ATF4, VILL, CXCL12, NEFM, MAP1A, ALDH1A3, RABAC1, PTGES, PYCR1, MME, SELENOP, ISG20, DEPP1,
AKR1C1, CALCOCO2, SPINK1, IL17RB, GGH, MT1X, POLE2, PLAAT3, CTH, SRPX, JCHAIN, MTHFD2, SERPING1, HSPA1A, OLFML3, CYP51A1, CXCL14, TMT1A, BTG1, FMOD, TSPAN8, GLRX, CFD, PCLAF, PTX3,
LMO4, THBS4, IMPA2, C3, ACAA2, SLC3A2, TXNDC15, BIN1, RGS2, KLF2, MFAP2, SERPINB5, PCOLCE2, AVPI1, PCK2, PMAIP1, ISLR, MLLT11, TUBB2A, SORBS2, PLAUR, LGALS4, PRDX4, TMEM176A, ATF3,
NOP53, GABPB1, SRPX2, IFITM1, NUPR1, ALDOC, ASS1, PDLIM2, NDRG2, TSC22D3, SLC7A1, SAR1B, DUSP1, DDIT4, ABCA8, FCGBP, FBXO2, ANK2, ASNS, TFF3, POLR2I, DDIT3, AK4, AKR1B10, DNAJB9,
COL6A2, TIMP4, RSL24D1, AKAP12, CFH, LCN2, PDGFRL, RETREG1, STC2, SYBU, MUC5AC, ELF3, CLEC3B, RHOB, CXCL8, ABHD4, ALDH1A1, MSX1

Gene list: PJ-34
